Organism: Homo sapiens
Source: Harmonizome dataset NIBR DRUG-seq U2OS MoA Box Gene Expression Profiles
Set type: drug perturbation
Association: gene-drug perturbation associations by differential expression of gene following drug perturbation
Measurement: gene expression by RNA-seq

Increased expression (15):
RPL38 RPS29 ROMO1 RPS27 RPL35A RPL41 RPS21 S100A2 RPLP2 NME1 S100A6 RPS3 NDUFA11 RPL37 RPL37A

Decreased expression (2):
RPL11, ITGA5

Gene set: AC-31-SL44_0.01uM
Dose=0.01uM, Melatonin, Apoptosis Inducers;NOS2 Expression Inhibitors;Free Radical Scavengers;TH Expression Enhancers;Antioxidants targeting MTNR1A, MTNR1B (Novartis, 896)
Link: https://pubchem.ncbi.nlm.nih.gov/compound/896
